Gene list: Glycyrrhizic acid_NCI-H2347
Species: Homo sapiens
Database: Harmonizome dataset Tahoe Therapeutics Tahoe 100M Perturbation Atlas
Description: Glycyrrhizic acid perturbation in NCI-H2347 cell line (Tahoe Therapeutics)
Set type: drug perturbation
Association: gene-drug perturbation associations by differential expression of gene following drug perturbation
Measurement: gene expression by RNA-seq

Increased expression (100):
FN1 EEF1G ACTG1 HMGA1 MAL2 PABPC1 LDHA GRB10 EEF2 FNDC3B CCNL1 POTEF KRT7 PKM PGK1 FLNA PLAU TM4SF1 CALR SLC2A1 RPL35A NAV2 P4HB GAPDH BHLHE40
KMT2E FTH1 MXD1 GARS1 SCD RAD21 HSP90AA1 NUP58 RPL23 EIF4G2 LRRFIP2 MAP4K5 TGFBI ITGA3 RPL4 TMBIM6 PABPN1 FXR1 ZNF292 DHX15 USP3 PDIA3 FLNB SPTBN1 PHLDA1
PFN1 ZNF207 MSI2 TACSTD2 ERO1A TMED10 TUBB ADAM9 LMAN1 LDHB SREK1 KRT8 TSC22D2 CCND1 NACA RPL9 PPP1R15B UBA6 RBPJ GANAB NAMPT WAC DEK ISG15 FLNC
LOC112694756 RPL13A DYRK1A ARF6 ACTN4 RAB21 LENG8 G2E3 TAGLN2 NCKAP1 ITPR3 YTHDF3 UBR4 WNK1 ATP5F1B PRRC1 CLIC1 MKLN1 CNOT1 SLC25A3 RPSA STRN3 LONP1 EIF3L KCMF1

Decreased expression (100):
- ITGA2 (integrin subunit alpha 2)
- FTL (ferritin light chain)
- NPM1 (nucleophosmin 1)
- PTMA (prothymosin alpha)
- NDRG1 (N-myc downstream regulated 1)
- TMSB10 (thymosin beta 10)
- CALM2 (calmodulin 2)
- LAMC2 (laminin subunit gamma 2)
- HSP90AB1 (heat shock protein 90 alpha family class B member 1)
- PARP14 (poly(ADP-ribose) polymerase family member 14)
- HSP90B1 (heat shock protein 90 beta family member 1)
- ERRFI1 (ERBB receptor feedback inhibitor 1)
- ATP1B1 (ATPase Na+/K+ transporting subunit beta 1)
- LMO7 (LIM domain 7)
- CTNNB1 (catenin beta 1)
- RAB11FIP1 (RAB11 family interacting protein 1)
- P4HA1 (prolyl 4-hydroxylase subunit alpha 1)
- ELL2 (elongation factor for RNA polymerase II 2)
- PLOD2 (procollagen-lysine,2-oxoglutarate 5-dioxygenase 2)
- STAT1 (signal transducer and activator of transcription 1)
- EPCAM (epithelial cell adhesion molecule)
- TMSB4X (thymosin beta 4 X-linked)
- TPT1 (tumor protein, translationally-controlled 1)
- ASPH (aspartate beta-hydroxylase)
- ZSWIM6 (zinc finger SWIM-type containing 6)
- DSPP (dentin sialophosphoprotein)
- YWHAZ (tyrosine 3-monooxygenase/tryptophan 5-monooxygenase activation protein zeta)
- ARL6IP1 (ARL6 interacting reticulophagy regulator 1)
- UBR5 (ubiquitin protein ligase E3 component n-recognin 5)
- GOLGA4 (golgin A4)
- EXT1 (exostosin glycosyltransferase 1)
- RPS12 (ribosomal protein S12)
- EFNA5 (ephrin A5)
- MYO6 (myosin VI)
- EZR (ezrin)
- TMF1 (TATA element modulatory factor 1)
- IFI16 (interferon gamma inducible protein 16)
- ZFP36L1 (ZFP36 like 1 zinc finger CCCH-type)
- RPS3 (ribosomal protein S3)
- TPM3 (tropomyosin 3)
- HNRNPH1 (heterogeneous nuclear ribonucleoprotein H1)
- EIF1 (eukaryotic translation initiation factor 1)
- MACF1 (microtubule actin crosslinking factor 1)
- ARHGAP5 (Rho GTPase activating protein 5)
- OGA (O-GlcNAcase)
- ABTB2 (ankyrin repeat and BTB domain containing 2)
- DSG2 (desmoglein 2)
- DTNA (dystrobrevin alpha)
- S100A10 (S100 calcium binding protein A10)
- CALM1 (calmodulin 1)
- COXFA4L3 (cytochrome c oxidase associated subunit FA4L3)
- WSB1 (WD repeat and SOCS box containing 1)
- ERC2 (ELKS/RAB6-interacting/CAST family member 2)
- TXNIP (thioredoxin interacting protein)
- ANO6 (anoctamin 6)
- GOLGB1 (golgin B1)
- ABL2 (ABL proto-oncogene 2, non-receptor tyrosine kinase)
- RPS17 (ribosomal protein S17)
- PRRC2C (proline rich coiled-coil 2C)
- NIPBL (NIPBL cohesin loading factor)
- UBC (ubiquitin C)
- MYO1E (myosin IE)
- LIMCH1 (LIM and calponin homology domains 1)
- SAMD4A (sterile alpha motif domain containing 4A)
- ERBIN (erbb2 interacting protein)
- USP53 (ubiquitin specific peptidase 53)
- KTN1 (kinectin 1)
- PJA2 (praja ring finger ubiquitin ligase 2)
- CSNK1A1 (casein kinase 1 alpha 1)
- RPL26 (ribosomal protein L26)
- AHNAK (AHNAK nucleoprotein)
- IFIT3 (interferon induced protein with tetratricopeptide repeats 3)
- CD2AP (CD2 associated protein)
- KDM3A (lysine demethylase 3A)
- SERPINB1 (serpin family B member 1)
- IFI6 (interferon alpha inducible protein 6)
- RPS27A (ribosomal protein S27a)
- CNBP (CCHC-type zinc finger nucleic acid binding protein)
- CTNND1 (catenin delta 1)
- FHIP1A (FHF complex subunit HOOK interacting protein 1A)
- IFI27 (interferon alpha inducible protein 27)
- SNX6 (sorting nexin 6)
- EIF2AK2 (eukaryotic translation initiation factor 2 alpha kinase 2)
- KMT2C (lysine methyltransferase 2C)
- RPL5 (ribosomal protein L5)
- ITGB1 (integrin subunit beta 1)
- DDX60 (DExD/H-box helicase 60)
- CEP350 (centrosomal protein 350)
- MX1 (MX dynamin like GTPase 1)
- SET (SET nuclear proto-oncogene)
- ZC3H11A (zinc finger CCCH-type containing 11A)
- BBX (BBX high mobility group box domain containing)
- RAI14 (retinoic acid induced 14)
- MAP4 (microtubule associated protein 4)
- TAX1BP1 (Tax1 binding protein 1)
- AP3B1 (adaptor related protein complex 3 subunit beta 1)
- OPTN (optineurin)
- TMEM263 (transmembrane protein 263)
- LAMC1 (laminin subunit gamma 1)
- TPM4 (tropomyosin 4)
